Timolol-900 mg/kg in Water-Rat-Heart-3d
Rattus norvegicus, Enrichr library DrugMatrix

Set type: genes differentially expressed in rat or human cells and tissues after a compound
Resource: https://ntp.niehs.nih.gov/drugmatrix/

Up-regulated or higher (309):
Cox17, Vps29, Grik5, Chkb, Sh2b1, Ccr5, Slk, Gphn, Rai14, Crat, Rpl12, Plaat3, Tpm1, Cisd3, Faap24, Rpl39, Slc25a20, Fh, Kat2b, Tmem41a, Rpsa, Cox14, Tst, Pcp4l1, Nedd8,
Sln, Rpl6, Idh3g, Ppif, Trappc2l, Pnpla2, Smim7, Gpr21, Ibsp, Cuta, Id3, RGD1561181, Ubqln4, Serpini2, Ywhag, Pts, Bhlhe41, Aqp7, Psmd13, Alas1, S100a4, Ak3, Ankrd54, Exosc4, Itgb1bp2,
Arid2, Cbx6, Ercc3, P2rx2, Rps10, Naxe, Pklr, Polr2c, Gypc, Dnajc15, Napg, S100b, Herpud1, Pld2, Schip1, Mtus1, Hpn, Ehd2, Ccng1, Isca1, Gldc, Vim, Rps5, Tmem256, Mcpt1,
Psmb7, Isyna1, Anxa2, Txlnb, Apoe, Kcna2, Dio1, Bnip1, Tpsb2, Pcna, Htra1, Rabl6, Dapk1, Sparc, Isca2, Scn1b, Tmem82, Ghdc, Usp2, Prpsap2, Rpl32, Plpp7, Fuom, Gpx3, Ndufs7,
Pnp, Rps19, Tmem141, Txndc12, Itga7, Cidea, Aoc3, Akr1b1, Sae1, Eif4ebp1, Sesn1, Tmem14c, Rack1, Abtb2, Tm4sf4, Cyp1b1, Vegfb, Sycn, Adamtsl4, Klhdc3, Phospho1, Tmem212, Plekhf1, Capn15, Gatad2b,
Slc31a2, Tle5, Banf1, Unc119, Prdx2, Ncoa3, Cd63, Nlgn2, Stard10, Ndrg4, Mrps5, Mrpl18, Rps17, Smad5, Arf5, Rest, Puf60, Sgta, Chst10, Atp5mc2, Prdx1, Ttn, Atp5mf, Cox10, Selenop,
Mbd3, Rpl10a, Tmem134, Micos10, Trak2, Numa1, Casq1, Gsta2, Arhgap8, Cpt2, Hcfc1r1, Orm1, Ppm1f, Odc1, Retsat, Mgp, Atp6v1f, Ypel3, Vipr1, Ybx1, Psme1, Mylk3, Ndufaf8, Setd1a, Mpst,
Trip10, Sdf2l1, Poglut3, Lamtor1, Rnh1, Sars1, Atp1b1, Tnfsf12, Pmp22, Dusp2, Pcmtd2, Hal, Alox15, Phlda3, Ppig, Pip5k1c, Anapc2, Ucp2, Tmem109, Tnnt2, Pcsk7, Tceal9, Tmem50a, Polr2i, Dhrs7c,
Selenow, Pabir1, Eci3, Slc4a3, Nipsnap1, Anxa5, Dynll1, Fam76a, Numb, Tmed2, Nsa2, Acsl1, Bach1, Hcrtr2, Araf, Psmd11, Pfdn1, Psmb3, Ppp1cc, Popdc1, Uqcc2, Fahd2a, Ldhb, Npc2, Mmp2,
Pth2r, Rps15, Btbd8, Nptxr, P4hb, Adora3, Gda, Unc5a, Ppp2r1b, Gzma, Stx4, Slc25a4, Ppp1r18, Bsg, Clpp, Nfkb1, Khk, Pcyt1a, Apobec1, Slc25a3, Dmac1, Phldb1, Rab3a, Kcnt1, Jtb,
Adra2b, Gnb1, Hadh, Rps3a, Map2k5, Amacr, Pla2g5, Casq2, Slc48a1, Kmt2b, Smtn, Inhbe, Gstp1, Tarbp2, Samm50, LOC100125365, Sert1, Leng9, Mrps25, Dhrs1, Asic3, Fam98a, Acadm, Fmc1, Dcn,
Wdr83os, Gtf2b, Fkbp1a, Foxa3, Mag, Eif4a1, Ptpn7, Mat2b, Psmd12, Snx33, Pccb, Rapsn, Cox5a, Baat, Ubl4a, Ndufb8, Snapin, Obscn, Atp5pb, Vdac2, Prph, Cd36, Ptp4a3, Kdelr1, Vps51,
Pik3ip1, Anpep, Mcrip2, Tpd52l1, Glod5, Folr1, Ptcd3, Psmd2, Mrpl45

Down-regulated or lower (291):
Podxl, Lsm5, Lman1, Smap2, Esd, Hrc, Ndufs2, Slc38a2, Inpp5a, Man1c1, Macrod1, Trim35, Klhl41, Mlip, Hhatl, Rps20, Fos, Fhl1, Hspb3, Tacr1, Acadl, Tmem147, Rps11, Srsf11, Wsb2,
Tsen34, Ckm, Mxd4, Arf4, Pcbp1, Ltbp4, Dab2ip, Rhot1, Btbd1, Dsp, Fam162a, Sub1, Arl8b, Tmcc2, Ndufa5, Pgk1, Xirp1, Mtx2, Myl3, Hmgn1, Btg2, Abra, Hibadh, Hnrnpk, Smpd1,
Dus1l, Uba2, Rnase4, Ubl3, Ptgr2, Tcp11l2, Pxdn, Rtl8a, Tns1, Mrps7, Wdr13, Ciao2b, Cox6a2, Dot1l, Dyrk2, Stard7, Gpc1, Nap1l4, Marcks, Hsd17b10, Ndufv2, Dlc1, Acaa2, Copb2, Cav1,
Wdr1, Vdac3, Egln1, Tfrc, Uqcrc2, Tjp1, Immt, Fbxw5, Ndufb5, Calm3, Ugp2, Dnpep, Pdlim3, Col6a3, Bola3, Mrps35, Ankrd13c, Ttc13, Rps6, Retreg1, Cavin1, Pde4dip, Nedd4, Dnaja2, Ddc,
Arl2bp, Bckdhb, Acss2, Acat1, Snrnp27, Trim72, Pmpca, Hspe1, Rps8, Tppp3, Uqcrh, Cavin3, Atp5mc3, Atp5po, Actn2, Tcp1, Wls, Rbm39, Htra3, Scp2, Tmem38a, Txnip, RT1-Da, Ccnd2, Akt1,
Tagln2, Lmod2, Pacc1, Tmod3, Cisd1, Lmcd1, Palm2akap2, Lsm14a, Serf2, Canx, Usp28, Pcca, Doc2g, Ppp1r3c, Tsc22d4, Gbe1, Auh, S100a16, Dlat, Rbm8a, Tspan12, Mlycd, Hprt1, Dusp3, Sod2,
LOC690109, Glul, Ndufb11, Bag3, Tpm4, Eif5, Ddit4l, Anapc5, Bmal1, Irf7, Ddx6, Sypl1, Ube2b, Ube2j2, Clpx, Nexn, Hspb8, Tspan3, Golga4, Ppp2cb, Hspb7, Ldha, Pnrc1, Ndufa10l1, Nrep,
Mrpl41, Rcan2, Dlg1, Nek9, Ccl6, Sdcbp, Cox8b, Ybx3, Cycs, Hspa5, Tgm2, Tceal8, Ppfibp1, Ldhal1, Cdv3l1, LOC100910973, Spink8, Vegfa, Gspt1, Zfp36l1, Babam1, Inha, Gja1, Popdc2, Spop,
Tnni3, Pecr, Sorbs2, Ehd1, Ccni, Tubb4b, Fth1, Penk, Hmga2, Fundc1, Nudt4, Marchf6, Tcf4, Camk1, Sorbs1, Rnasek, Ankrd10, Rbpms2, Psma5, Zfand6, C17h6orf62-ps1, Mims1, Mybpc3, Ptpn11, Rere,
Mrpl17, Pacsin2, Mrfap1, Ece1, Fblim1, Rab6a, Snw1, Ccdc47, Zfx, Thada, Nnt, Irf2bpl, Tnfrsf12a, Pkp2, Ankmy2, Fhl2, Atp5f1c, Dusp7, St3gal5, Rpl23, Cd74, Sh3bgr, Slc35f5, Hspb6, Guk1,
Pxmp2, Atf3, Sdhb, Rnpep, Adsl, Adamts1, Snx5, Cdc50a, Tprg1l, Hopx, Igfbp5, Nid2, Fam111a, Zeb1, Pitpnb, Cs, Hnrnpm, Park7, Mdh2, Kgd4, Kank1, Atp5f1a, Kmt5a, St3gal6, Bzw2,
Snx3, Afg3l2, Slc4a1ap, Dync1i2, Myadm, Timm10, Dync1li2, Cul3, Fermt2, Prpf6, Apoo, Cpt1b, Atp5mc1, Son, Ywhah, Laptm4b
